Organism: Homo sapiens
Source: Enrichr library LINCS L1000 Chem Pert Consensus Sigs
Set type: genes differentially expressed after treatment with a drug or compound
Resource: https://maayanlab.cloud/sigcom-lincs/#/Download

Up-regulated or higher (245):
A2M, ABCA5, ADGRE5, AFF1, AGR2, AHNAK2, AKAP9, AKR1B10, AKR1C1, AKR1C2, AKR1C3, ALDH1A1, ALDH3A1, ALDH3B1, ALDH5A1, ANXA4, APOD, APOL1, AQP3, ARMCX6, ATP5MC2, ATP9A, BCAS3, BCL3, BDH2,
BLVRB, BRD2, BST2, BTG1, BTN3A3, C1RL, C1S, C3, C5, CA12, CALCOCO1, CAPN1, CARMIL1, CAT, CCDC28A, CCDC92, CD9, CES1, CFB, CITED2, COA3, COL3A1, CP, CPS1, CPT1A,
CSAD, CTSA, CTSK, CXCL13, CXCL9, CYBA, CYP1B1, CYP4B1, DDX60, DNAJC12, E2F2, EAPP, EFNA1, ELF1, EPB41L1, EPHX1, ERBB3, ESR1, FAM13A, FAM8A1, FAXDC2, FCGRT, FGA, FGB, FGG,
FGL1, FMO5, FOXO4, FTH1, FXYD3, GABARAPL1, GBE1, GBP2, GCLC, GLB1, GLUL, GPER1, GPNMB, GPX2, GSTA1, GSTM3, HGD, HGSNAT, HLA-B, HLA-F, HMOX1, HNMT, HOXA5, HPGD, HSPA1A,
IARS2, IDH1, IFI27, IFI44L, IFI6, IFIT1, IFITM1, IGBP1, IGFBP4, IL1R1, IMPA2, IRF9, IRS2, ISG15, JAK1, KCNJ16, KDM3A, KRT19, KYNU, LAMC1, LGALS3BP, LPIN2, LRP5, LXN, LY75,
LY96, MAGED1, MAGED2, MAOA, MINDY1, MME, MMP7, MSMB, MUC1, MUC5AC, MUC5B, MVP, MXI1, MYLIP, NBR1, NDRG1, NEFH, NEU1, NISCH, NME4, NOP53, NR3C1, NUDT9, NUPR1, OAS1,
OBSL1, OFD1, ORAI3, ORM1, OSBPL9, OSR2, PBLD, PBX1, PBXIP1, PDZK1IP1, PERP, PIR, PLA1A, PLAAT4, PLTP, PNRC1, POLD4, POU2AF1, PPIC, PPOX, PRAME, PROS1, PSMB8, PTPRM, PYCARD,
QPCT, QPRT, R3HDM2, RAB13, RAB5B, RAB9A, RAPGEF2, RARRES1, RFX5, RNASET2, RNF103, ROBO1, RPS4Y1, RREB1, S100P, SAT1, SCNN1A, SCPEP1, SELENBP1, SELENOP, SEPHS2, SERPINF1, SGK1, SH3BGRL, SLC16A4,
SLC2A10, SLC2A3, SLC35E2B, SLC6A8, SMPDL3A, SOD2, SPATA20, SPG11, SPINK1, SPON2, ST13, STAT1, STAT6, STC2, STK26, SULT1A1, SYBU, TAP1, TAPBP, TBC1D4, TBC1D8, TCIM, TFPI, TIPARP, TMC5,
TNFAIP3, TOB1, TPD52L1, TRIM22, TSPAN13, TST, TTC39A, UCP2, UGDH, USP7, USP9X, VAMP1, VAT1, VPS13C, WDR13, WDR45, WDTC1, WFDC2, YBX3, YPEL5

Down-regulated or lower (248):
ACTN1, ADAM19, ADRB2, AGPAT5, AIDA, AKT3, ALDH1A3, ANXA3, ARHGAP29, ASNS, ASRGL1, ATAD2, ATG3, AXL, BCAP29, BCAT1, BIRC5, BOP1, CAPN2, CAV1, CCDC86, CCN1, CCNA2, CCNB2, CCND1,
CCND2, CCR7, CD200, CD86, CD93, CDC20, CDC25A, CDC42EP3, CDC6, CDKN3, CEP55, CGRRF1, CHEK1, CLDND1, CLTB, CNN2, CNN3, COTL1, CRIP2, CSGALNACT2, CSRP1, CST6, CTNNAL1, CTSZ, DCTN4,
DDX21, DHRS2, DHRS9, DIRAS3, DKK3, DLGAP5, DUSP4, DUSP7, EBNA1BP2, EGR1, EGR3, EIF4EBP1, EIF5, EIF5A, ELK3, EMC8, ENC1, EPHA2, EPHB2, EREG, EXOC5, EXOSC4, FABP5, FAM216A, FANCG,
FERMT2, FEZ1, FGFBP1, FGFR3, FKBP14, FOSL1, FOXD1, FXYD6, GAL, GFPT2, GINS2, GLIPR1, GLS, GOLT1B, GPR171, HBEGF, HEPH, HMMR, HMOX2, HNRNPM, HOMER3, HOPX, HRAS, HSP90AA1, IER3,
IFRD2, IKZF1, IL2RA, IL33R, INHBA, ITGA6, ITGB1BP1, JPT1, KCTD12, KIF14, KIF1B, KIF20A, KIF5C, KLF6, KLHL7, KLK6, KLK7, KPNA2, KRT7, LAMC2, LGALS1, LMO3, LRRN3, LSM7, MAK16,
MALL, MARCKS, MCM10, MCOLN1, ME2, MEX3D, MKI67, MMP10, MRPS7, MRTO4, MT1E, MT1F, MT1G, MT1H, MT1HL1, MT2A, MTAP, MYBL2, NAP1L3, NBL1, NCBP1, NCF2, NCLN, NETO2, NFIB,
NOC3L, NPR3, NRGN, NT5E, NUDT21, NUP85, NXN, NXT1, OGFRL1, OLFM4, PCK1, PCSK1, PDE4B, PDLIM2, PDLIM3, PDPN, PEA15, PEG10, PFKFB3, PFKP, PGAM1, PHLDA1, PHLDA2, PLA2G2A, PLAT,
PLAU, PLK1, PLK2, PMAIP1, PMP22, PNO1, POLR3G, PPARG, PRKCH, PRMT1, PRPF31, PRSS3, PSAT1, PSIP1, PSMC3, PTGER4, PUF60, PUM3, RANBP1, RBP1, RCAN1, REG3A, RGS2, RIOX2, RPS6KA5,
RRP15, S100A2, S100A9, SACS, SDC1, SDC2, SELL, SERPINE2, SGCE, SLC1A3, SLC25A32, SLC39A14, SLIRP, SNRPB, SPOCK1, SPON1, SRM, SRSF1, ST18, ST6GALNAC5, STAP2, STIMATE, STK10, STK17A, STX1A,
TAF1A, TAGLN, TGFB2, THBS1, THY1, TIMM9, TLR2, TLR4, TM4SF1, TMEM38B, TNC, TNFRSF12A, TNIK, TSPAN4, UBE2E3, UBE2S, UMPS, UPP1, UTRN, ZBED2, ZBTB18, ZNF551, ZNF586

Gene set: PD-168393
